Gene list: MSANTD2
Species: Homo sapiens
Database: Harmonizome dataset CM4AI KOLF21J CRISPRi Gene Perturbation Atlas
Description: Myb/SANT-like DNA-binding domain containing 2.  (NCBI Entrez Gene Database, 79684)
Set type: gene perturbation
Association: gene-gene perturbation associations by differential expression of gene A following perturbation of gene B
Measurement: gene expression by RNA-seq

Increased expression (225):
LAPTM5, TM4SF4, SSTR1, CLEC19A, C8orf48, PERM1, GJB5, OLIG3, OPRL1, ASPA, LIM2, NDST4, PGAM4, RNF17, INHBC, NAPSA, TNFRSF13B, SLC6A3, OR52H1, IGFL3, CD1C, SLC16A11, AKR1C2, RFPL2, FAM221B,
CXCL1, OXT, MMP20, IL2RB, IL2RA, LGALS2, CPLX4, OIT3, ZNF804B, SLC10A5, RNASE9, SETSIP, SPINK14, BHLHE40, GUCY2F, PCDH8, TMEM217, KHDC3L, OCM2, PRSS36, LGI1, GNG13, S100A3, RNASE1, HLX,
LOC124900192, TAFA3, KASH5, SMIM38, NOCT, SEPTIN14, VN1R1, CXCL13, POM121L2, TRIM31, PAPOLB, DEFB131B, SEPTIN12, CATSPERH, SPATA31G1, CIROZ, SPMIP9, PNMA6F, H3-7, FYB2, EZHIP, GLYATL1B, IHO1, NBPF10, ZNF441,
UGT2B4, SIM2, MEOX1, SCN10A, NXPE4, NKX2-4, PCDHA2, RNASE4, FPR1, HBA2, SLC22A11, TACSTD2, TBX3, KHDC1L, GATA3, TRPA1, OSTN, GPR85, VCX3A, CLEC17A, MS4A13, CCR9, OR2L2, TPBGL, UTS2B,
EHF, GCGR, EDN2, ALDH3A1, SHOX2, ORM2, ARHGAP20, MSMP, TSPAN19, LRRC36, RORC, PDCD1, ADAM12, OR1B1, OR13A1, PTGDR, DPRX, CTAGE9, CDHR5, ART1, TEX12, TPPP3, C20orf144, UNCX, P2RX1,
SLC22A24, PPP1R14D, LIME1, DRD5, CBX8, CLEC9A, LAIR1, SLC6A17, SLC32A1, SULT1E1, MAEL, GH2, BIN2, TMPRSS12, ANGPTL5, MOBP, LRRC26, CEACAM20, GGN, POPDC2, LPO, RTN4RL1, OR52N4, GALNT5, ISLR2,
OR2K2, CD22, CFH, NPR3, TRPM5, EPO, POTEF, C22orf31, SLC7A4, NPAS4, ADRA2B, SCN3A, PSORS1C1, LAG3, RNF112, CRB3, PSPH, NRP2, STK40, LIMD2, DPP3, EVI2A, NRSN1, IL3RA, ZNF227,
TNRC18, PDZD4, CDH10, GNAI2, BAHD1, MYCBP, MARCHF6, ATG13, TMEM109, BCL2L13, CNTROB, IFIH1, TCP10L, GRIK1, GCH1, RAD51D, CCDC138, DGKZ, EID2B, EEF1AKMT1, MSR1, SYT4, BTBD18, CELA2B, SPNS2,
P2RX7, H2BC7, ZNF628, TRIM2, EDA2R, ASPNAT, TMEM161B, RASSF5, KDM1B, METTL16, UBXN8, NDUFC1, ETV4, SDHAF4, KCNK17, ZNF398, CIAO1, F8, MFSD2B, TMEM167B, CHMP2B, FAM219A, POLR3K, NEK9, TRPS1

Decreased expression (111):
- TRIM47 (tripartite motif containing 47)
- TULP2 (TUB like protein 2)
- LOC107985101 (uncharacterized LOC107985101)
- RGS22 (regulator of G protein signaling 22)
- UAP1L1 (UDP-N-acetylglucosamine pyrophosphorylase 1 like 1)
- KDM6B (lysine demethylase 6B)
- KCNJ3 (potassium inwardly rectifying channel subfamily J member 3)
- TUBB1 (tubulin beta 1 class VI)
- PELI3 (pellino E3 ubiquitin protein ligase family member 3)
- HNRNPA3 (heterogeneous nuclear ribonucleoprotein A3)
- COL11A2 (collagen type XI alpha 2 chain)
- PTGDS (prostaglandin D2 synthase)
- CYP2E1 (cytochrome P450 family 2 subfamily E member 1)
- LRG1 (leucine rich alpha-2-glycoprotein 1)
- CACNA1F (calcium voltage-gated channel subunit alpha1 F)
- FSCN3 (fascin actin-bundling protein 3)
- CRYGB (crystallin gamma B)
- SMG1 (SMG1 nonsense mediated mRNA decay associated PI3K related kinase)
- FAM229A (family with sequence similarity 229 member A)
- ANGPTL3 (angiopoietin like 3)
- MOGAT3 (monoacylglycerol O-acyltransferase 3)
- LRRC61 (leucine rich repeat containing 61)
- CD38 (CD38 molecule)
- RSAD2 (radical S-adenosyl methionine domain containing 2)
- SLC46A2 (solute carrier family 46 member 2)
- WEE2 (WEE2 oocyte meiosis inhibiting kinase)
- MIA (MIA SH3 domain containing)
- CTSF (cathepsin F)
- AKR7A3 (aldo-keto reductase family 7 member A3)
- CNTN6 (contactin 6)
- REP15 (RAB15 effector protein)
- CFAP157 (cilia and flagella associated protein 157)
- CFAP299 (cilia and flagella associated protein 299)
- LOC124903233 (uncharacterized LOC124903233)
- NTN5 (netrin 5)
- VPREB3 (V-set pre-B cell surrogate light chain 3)
- MSX1 (msh homeobox 1)
- TAS2R31 (taste 2 receptor member 31)
- ZNF436 (zinc finger protein 436)
- ANKRD65 (ankyrin repeat domain 65)
- SVEP1 (sushi, von Willebrand factor type A, EGF and pentraxin domain containing 1)
- FAM209B (family with sequence similarity 209 member B)
- SSC5D (scavenger receptor cysteine rich family member with 5 domains)
- TMEM233 (transmembrane protein 233)
- ACOX2 (acyl-CoA oxidase 2)
- FGF13 (fibroblast growth factor 13)
- LSM10 (LSM10, U7 small nuclear RNA associated)
- SHISA2 (shisa family member 2)
- LIPT2 (lipoyl(octanoyl) transferase 2)
- ZNF287 (zinc finger protein 287)
- DFFA (DNA fragmentation factor subunit alpha)
- ZMAT4 (zinc finger matrin-type 4)
- ALDH3A2 (aldehyde dehydrogenase 3 family member A2)
- PPIG (peptidylprolyl isomerase G)
- FAM199X (family with sequence similarity 199, X-linked)
- CENPF (centromere protein F)
- NPR2 (natriuretic peptide receptor 2)
- DNAAF2 (dynein axonemal assembly factor 2)
- MSANTD2 (Myb/SANT DNA binding domain containing 2)
- MASP1 (MBL associated serine protease 1)
- AFMID (arylformamidase)
- EFCAB11 (EF-hand calcium binding domain 11)
- JAKMIP3 (Janus kinase and microtubule interacting protein 3)
- TNFAIP1 (TNF alpha induced protein 1)
- CNNM2 (cyclin and CBS domain divalent metal cation transport mediator 2)
- EDNRB (endothelin receptor type B)
- RBMX2 (RNA binding motif protein X-linked 2)
- STK10 (serine/threonine kinase 10)
- NOL3 (nucleolar protein 3)
- PTCH2 (patched 2)
- ASRGL1 (asparaginase and isoaspartyl peptidase 1)
- BICDL1 (BICD family like cargo adaptor 1)
- ZNF107 (zinc finger protein 107)
- NSUN5 (NOP2/Sun RNA methyltransferase 5)
- AOAH (acyloxyacyl hydrolase)
- INAFM1 (InaF motif containing 1)
- MAPK8IP3 (mitogen-activated protein kinase 8 interacting protein 3)
- ID1 (inhibitor of DNA binding 1)
- ACTN4 (actinin alpha 4)
- METTL5 (methyltransferase 5, N6-adenosine)
- GOLGA8B (golgin A8 family member B)
- CPSF3 (cleavage and polyadenylation specific factor 3)
- AFG3L2 (AFG3 like matrix AAA peptidase subunit 2)
- BEST1 (bestrophin 1)
- CAMSAP2 (calmodulin regulated spectrin associated protein family member 2)
- TFR2 (transferrin receptor 2)
- PDE11A (phosphodiesterase 11A)
- GDF5 (growth differentiation factor 5)
- CLPSL1 (colipase like 1)
- PHF23 (PHD finger protein 23)
- MAN2B1 (mannosidase alpha class 2B member 1)
- ADAMTSL1 (ADAMTS like 1)
- UGGT2 (UDP-glucose glycoprotein glucosyltransferase 2)
- S1PR1 (sphingosine-1-phosphate receptor 1)
- CAMK1G (calcium/calmodulin dependent protein kinase IG)
- MANBA (mannosidase beta)
- PASK (PAS domain containing serine/threonine kinase)
- LRP2BP (LRP2 binding protein)
- CHRDL1 (chordin like 1)
- MOB1A (MOB kinase activator 1A)
- RIMKLA (ribosomal modification protein rimK like family member A)
- OPHN1 (oligophrenin 1)
- DNAJC14 (DnaJ heat shock protein family (Hsp40) member C14)
- NBPF11 (NBPF member 11)
- EPB41L4B (erythrocyte membrane protein band 4.1 like 4B)
- PARP9 (poly(ADP-ribose) polymerase family member 9)
- TSC22D4 (TSC22 domain family member 4)
- USP6 (ubiquitin specific peptidase 6)
- ZBTB22 (zinc finger and BTB domain containing 22)
- CASZ1 (castor zinc finger 1)
- PALM (paralemmin)
